CPC008 A375 6H-ncgc00242341-01-10.0
Homo sapiens, Enrichr library LINCS L1000 Chem Pert

Set type: genes differentially expressed after treatment with a drug or compound
Resource: https://clue.io/

Up-regulated or higher (19):
- HSPH1 (heat shock protein family H (Hsp110) member 1)
- KIF5C (kinesin family member 5C)
- IRS4 (insulin receptor substrate 4)
- APOC4 (apolipoprotein C4)
- OLFML2B (olfactomedin like 2B)
- ALPK3 (alpha kinase 3)
- PTMA (prothymosin alpha)
- ILK (integrin linked kinase)
- CDC14A (cell division cycle 14A)
- ALDH18A1 (aldehyde dehydrogenase 18 family member A1)
- ABI2 (abl interactor 2)
- ADCY9 (adenylate cyclase 9)
- PHGDH (phosphoglycerate dehydrogenase)
- IGHM (immunoglobulin heavy constant mu)
- MELK (maternal embryonic leucine zipper kinase)
- COPZ2 (coat protein complex I subunit zeta 2)
- UTP25 (UTP25 small subunit processome component)
- PTK2B (protein tyrosine kinase 2 beta)
- BID (BH3 interacting domain death agonist)

Down-regulated or lower (11):
ABCC8 APOF ASPH BCAR3 DPF2 GM2A HTR3A HUS1 PRKCI TANC2 TDRD3
